GATA3
Homo sapiens, Harmonizome dataset CM4AI KOLF21J CRISPRi Gene Perturbation Atlas

GATA binding protein 3. This gene encodes a protein which belongs to the GATA family of transcription factors. The protein contains two GATA-type zinc fingers and is an important regulator of T-cell development and plays an important role in endothelial cell biology. Defects in this gene are the cause of hypoparathyroidism with sensorineural deafness and renal dysplasia. [provided by RefSeq, Nov 2009] (NCBI Entrez Gene Database, 2625)

Set type: gene perturbation
Association: gene-gene perturbation associations by differential expression of gene A following perturbation of gene B
Measurement: gene expression by RNA-seq

Increased expression (205):
GPR17, RGPD3, MS4A18, MS4A14, F7, NRROS, PTGFR, ALPK2, SSTR3, SSTR5, SLC30A4, OLFM4, XCL1, MANSC4, SLC15A5, FOXR1, GJB3, CDKN2B, MUC20, KRT72, B3GNT8, AOC1, NLRP9, NEUROD4, IRX1,
GHRH, ZC2HC1B, FXYD3, HRG, CYP4B1, PODN, OR6J1, LOC102724877, KIAA1755, GAD2, SLC22A9, RPEL1, PRDM12, ZNF560, CCL5, MUC6, SAMD11, LTA, GATA1, C15orf62, ZNF705A, C10orf53, RSPH4A, SPEM1, MGAT4D,
GBP7, HAO2, H3-5, CCDC197, CPHXL, CIBAR2, SMIM31, H4C14, S100G, SH3TC1, TFEC, SPATA31A6, IGFL3, SERPINA12, GPR52, IYD, DRC5, FAM167B, NAPSA, SRMS, ABCC9, COL20A1, XPNPEP2, SPDYE6, PVRIG,
ATP13A5, VIT, DMBX1, CTXND1, C6orf163, SMIM22, TAF7L, CDH19, APOC2, KRT15, ENTPD8, IFNL4, MUC13, CMTM5, OR52L1, CIDEA, SLC6A13, SLC6A12, POF1B, ACCSL, ARR3, TCEA3, SPATA31E1, SHOX2, FNDC9,
FNDC1, SMIM23, DUOX2, ZNF366, DNTT, APOL1, ANKRD2, HMGB4, KCNH3, POU4F1, TMPRSS13, CLEC18B, CCDC78, GPRC5D, GOLGA8O, GOLGA8R, TRPM5, TF, DDX4, ISLR, MORN5, ZC3H11D, SIRPG, PENK, PATE2,
ZNF596, AZU1, OAS3, SLC34A2, SLC5A6, CFAP61, ODAD1, HUS1B, ADAMTS9, PANO1, LRRTM2, ASB14, BRINP3, ABCG4, POLE, YJEFN3, TMEM126A, TRIQK, OCIAD2, LRRC8E, ACAA1, BATF3, ATP8B3, LRRC34, OR2A7,
CCDC51, CPQ, TPM4, ARMCX4, CTSC, CDC42EP1, SLTM, IFI30, MBTPS2, PCDHA12, PCIF1, ZNF749, OTUD4, ZNF404, CLDN10, FASTKD2, PFKM, SLC29A3, GTSF1, GGACT, GSTT2, DPPA3, ABCB1, TGM7, MATCAP1,
RFC5, QRICH1, LOC105378220, CHMP4B, LSM1, DCUN1D5, IDH1, S1PR2, NKAIN1, FRAT2, OTX2, TADA2A, NLGN2, TPMT, PEX11A, WNT3, CNN3, VPS39, ATF7IP2, RNF103, NASP, TRAF7, FADS3, TNS3, LNP1,
NPTX2, RPA2, SFMBT1, USP13, GRIN2D

Decreased expression (81):
ZEB2, SPDYE2B, NME8, TBXA2R, CNTNAP4, ASB12, SERINC4, IL21R, CYP2A6, CXCR4, HSD17B13, TNFSF4, APOH, ADIRF, NPAS4, CRB1, ARGFX, FAIM2, SRD5A2, SLC25A34, KLB, FLRT3, IDI2, FAM43B, TMEM225B,
AKAP14, RELN, CLC, FUT9, H2AC13, TMTC4, RAD50, KCTD16, KCTD19, FAM229A, PCDHA5, PCDHA13, GK, NDC80, PLEKHG6, C1orf202, PBX2, MROH9, WWOX, MRO, GCNT7, CDC14A, SNAPC3, FOXM1, FCRL5,
ZNF233, ETAA1, VWCE, ANKRD39, NREP, ATP2B2, KLHL2, SLC6A8, DENND5B, TRAPPC8, SYDE2, GLI4, SMAD2, ERMARD, PLEKHF1, COL4A4, FBXO41, PDHX, KCNAB3, UPK1A, VAMP5, MOGAT3, CLCN4, MYLK4, SH3BGR,
AKAP12, NPIPA1, FAM13C, AHCYL2, PIGQ, RAD51B
